Organism: Homo sapiens
Source: Enrichr library Sciplex Drug Perturbation Signatures 2025
Set type: genes differentially expressed after treatment with a drug or compound
Resource: https://jaspar.elixir.no/

Up-regulated or higher (499):
RPN2, USP14, NPRL3, AKR1B10, PDXK, PMS1, RAD51B, GNPDA1, BRI3BP, HNF1B, PIGN, EIF5AL1, PTPN21, LDHB, ANP32A, GTF2I, NASP, DZIP1, BRCA1, ERC1, EMC4, MASTL, FLNB, POLG2, NIN,
MAPK14, GSN, SSR2, NHLRC2, CALR, BAZ2B, ABCC1, LIMS1, TRIR, CLU, IQGAP1, ANKRD12, HNRNPA2B1, KIAA0319L, MRPS34, CALU, RPSA, PKM, UBR4, CCDC47, PRPF40A, RRP7A, DNAJA3, BRCC3, ZFYVE16,
DDX24, NPEPPS, NAT8, MARCHF6, RPTOR, BPTF, RPL12, HOOK3, FBXW11, SPICE1, AFAP1, MYO1B, TGFB2, OPA3, RRBP1, LRRC58, RTN4, TUBA1C, SFT2D2, PDCD10, SNX9, PSMD11, SRP72, TPI1, SAFB,
AGTPBP1, MAP2K1, RBM3, NONO, ERO1A, SMCHD1, METTL26, CMSS1, SKIC3, SLC7A7, PTMS, PTK2, CCND1, PSMD1, MRTFB, HNRNPU, AHCTF1, CTNNB1, SEC62, PDSS1, AKR1C1, SZT2, POLR2L, RPLP1, PLEC,
AHNAK2, MMS22L, FAM199X, TGOLN2, LARP4, PPP4R3A, NUCKS1, AKR1C2, WDR70, FTL, GART, UNC13B, ALMS1, BRWD1, SMAD6, MRTFA, RPL31, SMAD5, CLTC, MAP3K5, CLDN2, KRT7, COMMD4, KRT18, LAMB1,
SCAPER, RBPMS, TBC1D9B, ANXA2, UBN1, ERGIC1, STK39, GINS2, PACSIN2, RPS6KC1, MAST2, IGFBP4, NEDD4L, WBP11, PBX1, TUBB4B, ZEB1, TBL1X, CEP128, OSGIN2, ATXN10, UBE2L3, TJP1, FAM13B, PGRMC1,
HIPK3, CSPP1, MORC4, MGST1, SLU7, PDE8A, MYH9, ULK4, ESCO2, NF1, DYNLL1, BCOR, TUBA1B, NRCAM, MELK, SLC25A12, SON, CPLX2, MBNL1, MRPS35, NXN, AGR2, HSP90B1, ANKH, DHX15,
GALNT10, SEC23B, LAMP2, ITFG1, CKAP5, GAPDH, RBFOX2, SH2D4A, KIF21A, ST3GAL1, SPTBN1, MRPL13, RNF19A, PDHX, CAMK2D, CTSC, FAM193A, EIF3E, DCBLD2, DTL, SLTM, SF3B5, POLE, SIPA1L3, RPS23,
GPR135, TRIM28, CSTF3, FANCI, CENPP, UBL4A, TOR1AIP2, PDSS2, GLG1, TKT, HECW1, RPL23A, ARHGAP11B, CELSR1, PPIG, CTBP2, NOVA1, PFN1, NCAPD2, KAT6B, BMP1, UBTF, RAN, C1QTNF6, ZNF461,
SNX5, KIF11, SLC39A6, THADA, SLC25A17, ACACA, NSMCE2, RRM1, EHMT1, PDE10A, ARTN, MINDY2, TCF7L2, CAPZB, SMARCC1, WNK1, TIMM29, DNM1L, TSPAN15, POLK, SLC38A6, PTPRG, VPS35, EFTUD2, FGD4,
CBX5, PIP4K2A, LAMA5, EREG, TPR, TMSB10, PUM1, MAP1B, PRRC2C, ARHGDIA, SUGP2, MSI2, SERBP1, KNTC1, CKAP4, OSBP, SEC24B, WARS1, ENO1, BICC1, METTL9, LNX1, MAP3K21, CENPB, FADS2,
SLC7A11, EBF1, COX4I1, HSP90AA1, ALDH3A2, MAP4K5, CCT5, CDC42BPA, SPAST, OLA1, SIVA1, AK8, LMBR1, ISG20L2, HSPA5, TGIF1, KIAA1958, SPATS2, VIM, TRAM1, SEMA4B, HEATR1, SRRM2, UBR1, GCLM,
NRIP1, RPS3, KMT2A, RPLP2, NOP56, THOC2, KDELR1, RBL1, NDRG3, SLC6A6, DPY19L1, TMPO, MLEC, HP1BP3, SPC25, RPL18, FKBP4, ELOVL6, SOX9, CA12, RPAP3, ID1, SKP1, TCF12, ZNRF3,
INTS7, CLPTM1, ADAM17, RPL5, ERC2, ZNF875, SLC35B4, WDR27, SLC12A2, RFWD3, PHTF2, ERCC6L2, PFDN5, ATP5F1E, MTCL2, DNMT1, METTL15, PHC3, POTEF, FTH1, MAP4, CTSS, RPS11, ST8SIA4, NQO1,
S100A10, IGF2BP1, GSTCD, BECN1, RPS17, DBF4, TRERF1, WASF2, ELOVL5, ATP5F1B, ARRB2, RABGAP1L, CEP112, HNRNPUL1, ANXA1, HMGA1, SLC7A5, GLIS3, PLEKHM3, MLLT3, PRC1, PAFAH1B3, SSBP2, PUS7, FBXW7,
SUMO2, RPS12, ATP2B1, LARP1, MMAB, RBFOX3, SCD, GYS1, MSN, NUP93, CDC123, KCNQ5, CMIP, TMX1, GALNT14, RPL28, SEL1L, BCAT2, SLC1A5, HERC4, LCOR, CD151, WAPL, EIF5B, CASP2,
ACTG1, FBXO42, NEK7, NCOA6, NCOR2, PA2G4, KPNB1, BUB1, FAF1, XPO4, KTN1, IGF2BP2, ITCH, SLC35F3, EEF2, IRF2, MYO10, ATAD2, COASY, KPNA4, ALDH1A1, HSF1, MAML2, ACSL3, GIN1,
EIF4G2, NIPBL, ACTN4, SLC35E3, HNF1A, WWC1, PSMD7, KPNA2, PPIB, ZNF638, MKI67, RTN4RL2, PROCR, UBASH3B, TMCC1, STMN1, HSPD1, RPS29, MYL6, ANKLE2, KIF20B, PKN2, WDFY1, TBL1XR1, COX5A,
SETD3, KDM5C, ASPM, TOP2A, RNF111, RPS28, PPP3CA, FLNA, HACD3, SELENOS, KRT81, RPS8, SCARB1, PPARG, HELLS, OST4, ALDH3A1, YME1L1, OGA, EIF3A, MUSK, GJD3, SET, FUCA2, HSPH1,
RPS18, E2F3, NRF1, SYNJ2, KRT8, CHD9, URI1, SMIM44, NFYC, RPL35, CENPE, AQR, TRIP12, GPC1, RNF216, CLNS1A, JPT1, MCU, PSMA7, SCFD2, PPIA, G3BP1, VPS13B, RNGTT

Down-regulated or lower (500):
RORA, MKLN1, NCOA3, UBA2, NT5C2, TBC1D8, PDE1A, TMEM65, FOXK1, CEP95, ADIPOR2, MELTF, ANK3, ELOVL2, ARIH1, RAPH1, RFX7, RAB10, PPP1R9A, PIK3CB, CPT1A, CCDC57, KANK1, NDUFS1, MLPH,
YWHAZ, CHST11, SETX, SLC25A37, NBEAL1, DHX29, CYP24A1, THSD7A, PCLO, ENDOV, ABHD2, RREB1, SIK3, ABCC2, SRGAP1, RHEB, TMEM248, KLF12, ZFC3H1, IKBIP, GNB5, SQSTM1, RARRES1, AOPEP, NTN4,
CD81, TASOR, TTC28, OTUD5, AAK1, ITPR2, BRAF, MON2, CLIP4, SSH2, TP53I3, NFE2L2, STAT3, TTC17, TRAF3, UBE3C, LIMD1, SLC25A2, RILPL1, SNX29, RNF121, ANKRD27, DNM1, CDC42EP4, SAE1,
ZNF652, COA1, ST6GAL2, FZR1, PARD3, TENT2, HIF1A, SLC16A4, SECISBP2L, RPS16, TXNRD1, PSMC6, ATE1, CFH, PSME3IP1, SPIDR, RLF, SLC38A9, COMMD10, JMJD1C, P4HB, PHGDH, TMTC2, EIF4B, DOCK4,
FOXP1, BMPR1A, S100A6, CNTNAP3B, IRS2, NR4A2, SERINC3, MDM2, HUWE1, RBPJ, VMP1, GRAMD1A, NEO1, NDEL1, WAC, BBX, ATXN3, TRIM27, MYO1D, FHL2, QRICH1, SEPTIN9, CCAR1, RAB6A, GINM1,
PHF21A, FHIT, MICU2, GRAMD1B, NUP210, SEZ6L2, TRPM7, ZNF212, GPRC5A, SPG11, BCAS3, LRP1B, VSIG10, SKA2, DAPK1, EIF2S3, SCAMP1, MLLT10, USP36, COG5, BRD4, CD63, CDC73, FOSL1, NAP1L1,
PIBF1, PTPN12, SFTPA2, ARHGAP24, NRP1, PRKCA, ATP6V0E1, PDE7A, RBM39, ZNF207, SLC22A3, ABHD18, DNAAF9, SEPTIN7, LRP6, WDR33, DCP1A, PTRH2, LIMCH1, SEPTIN6, PCED1B, AGMO, ZZZ3, PIAS2, PSME4,
INPP5F, ITGB5, KMT2E, CEACAM6, TBCA, H6PD, YWHAQ, BAIAP2L1, NAE1, SNAP25, ABCB7, AXL, SMAD3, EIF4G3, NKAIN3, TP63, EPB41L1, PTPRM, PAPSS2, FGD6, HSPA9, DDAH1, GTF2IRD1, AKAP12, SLC67A1,
NAA35, OPHN1, KANSL1, PARD3B, ARID1B, RALGAPA1, EGFR, METTL16, PTGR1, ARHGAP1, ABCC4, CUX1, ASAP1, ATOSA, MAPK8, CDKL5, PAPPA, SPATS2L, NCOA2, CD55, RCN1, ELF2, SDCCAG8, SYNE2, FILIP1,
GPD2, LRMDA, DCAKD, RBM47, DCTN4, HM13, RNF145, EXOC2, PARM1, SRSF4, ATN1, ARHGAP18, PPP6R1, IMMP2L, PDIA5, DUSP5, ARFGEF3, RAB1A, KLHL5, CDC42SE2, PLPP1, ARHGAP17, PPP2R2A, CTSL, TANC2,
ZSWIM6, TM4SF4, MAP7, N4BP2L2, MAP3K2, MTUS1, ARHGAP12, VPS13C, PRKAA1, NFIA, ZFX, GABPB2, XIAP, RNF213, BMPR1B, CLTA, THEM4, RHPN2, MIB1, TNPO1, LAMC1, SLX4IP, WWP1, MGAT5, GPRIN3,
CSTPP1, SMURF2, ELF3, SKIL, USP8, NOSTRIN, LGR4, CCDC92, PTEN, TNRC6B, PPP1R21, TNFRSF10B, FBXL20, EIF2AK2, TFPI, DOCK9, NUFIP2, ANXA4, ZFP64, TSPAN14, USP3, SARAF, APIP, PPP2R3C, PRKAA2,
SERINC5, IGF1R, TAF15, NFAT5, RAP1B, AKR1B1, AGAP1, SETDB1, AP3M1, CRIM1, APPBP2, YBX3, DENND1A, CTNNA1, EMC10, MYSM1, PDE4B, GPATCH8, PDE4D, PDE3A, RCOR1, HNRNPC, HAVCR1, AUTS2, TP53,
TNRC18, TTC7A, DHRS3, ERN1, NR4A1, CACNA1D, LRRFIP2, RUVBL2, DIS3L, ERRFI1, PHIP, ITGB4, PIP5K1A, MAGI2, MACROD2, FARP2, CCDC97, UBR2, ARF4, SNX4, PARD6B, TRAPPC9, ARHGEF28, POGZ, XBP1,
MLXIP, SMOX, ETNK1, KIF3B, NR5A2, STX8, DIAPH2, PRKCZ, RSRC1, KLF5, CHFR, BOD1L1, TM7SF3, SETD2, PCDH9, SOS1, FAM135A, MTFMT, FAM177A1, PSD3, DCAF6, GALNT11, ZNF346, NUP160, ZBTB4,
FLVCR1, SUPT6H, SOAT1, MAML3, TPM4, POLR2A, TMC7, SH3RF1, BLMH, PAK4, PLCB4, ZMIZ1, SH3KBP1, XRN2, KDM6A, ZMYM2, ASAP2, MYO6, ARHGAP5, FMNL2, ZFAND3, ZNF532, SPAG9, PLCB1, FUT8,
NR2C2, CDK19, KYNU, TCF25, TNKS, SCAF11, ANKRD11, SEMA3C, RABEP1, ARMC8, TLK1, PPP4R1, SYAP1, KCMF1, HIP1, IKBKB, NPAS2, FN1, RHOBTB3, AFF1, PARP4, CNTN1, PTPRJ, SPRED2, APP,
CEP85L, PTPRK, SLC22A23, MAST4, AKT3, ABCC3, EVA1C, JUP, ERCC3, UNC13A, ARID4B, NQO2, CAMTA1, PCMTD1, WWOX, ATF6, CARNMT1, MAPK1, AKAP9, GSR, SHANK2, USP47, DNMT3A, ANAPC16, MAP3K9,
CAMK2G, DEAF1, CHGB, ETFA, CRK, FBXO11, BTBD9, AFTPH, LPP, NUCB2, BABAM2, SRPK2, LARS2, ZBTB20, MPP3, PAN3, GDNF, ORC5, EVI5, AHCYL2, WDR59, RCL1, WSB1, USP34, PGM2L1,
MECP2, TRIO, EPB41L5, SCARA5, ZSWIM7, FNDC3B, GPCPD1, APBB2, LPGAT1, KIFC3, THSD4, MTFR1, CYRIB, DSPP, PRKCSH, SLC20A2, TACC2, FRMD5, CAPZA1, ABL1, ZDHHC20, CACNA2D1, TRAPPC8, ASH1L, SYT1

Gene set: A549 MEPREDNISONE 10NM 24H
